15(S)-15-methylprostaglandin E2-7494
Homo sapiens, Enrichr library Old CMAP

Set type: genes differentially expressed after treatment with a drug or compound
Resource: http://www.broadinstitute.org/cmap/

Up-regulated or higher (100):
ADAM8, ADCK2, ADGRE2, AGGF1, AKAP12, ANXA10, AQP3, ARK2N, ARL14, ARTN, BCKDHB, BCL2L11, BMP1, C1orf116, CA9, CALD1, CD55, CD58, CEACAM6, CEMIP, CLCN7, CNNM2, CNPPD1, COA1, CTH,
CYP26B1, DHRS9, DNAH17, DUSP1, ENTPD3, EXOC5, FER, FKBP10, FUT4, GABARAPL1, GJC1, GPRC5A, GSDMB, HEMK1, HLCS, HLX, IL1RAP, IL6, IPPK, ISG20, JUND, KCTD15, KRT6B, LAMA4, LETM1,
LTK, MAGOH, MAGOHB, MAP7, MAPKAPK2, MAX, MDFIC, MYOZ3, NAB2, NFKBIB, NXPE3, ODZ3, OSMR, PI4K2A, PIERCE1, PKP2, POLR3D, PTGES, PTGS2, RALGPS2, RBFOX1, RMND5A, RNASEH2B, RNF19A, SARM1,
SCD, SEC63, SETDB1, SLC22A14, SLC35A2, SNAPC4, SQLE, SRC, ST7, STMN1, SYNGR1, TAF1B, TEX261, TNFRSF10B, TNFSF15, TRMO, UBE3B, USP7, VN1R1, XRCC4, ZC2HC1C, ZNF614, ZNF778, ZNF783, ZNF84

Down-regulated or lower (100):
ACADS ACSL4 ADH7 ADRB2 AFAP1 ANKFY1 ARAP3 ARMC6 ATG10 BEX4 BRAF BRINP1 BRINP2 C22orf46P C3 C8ORF60 CBLC CCDC71 CD82 CISH CLEC2B CLSTN3 CRISPLD2 DDX31 DGCR11
DUSP13B FAAP100 FBXL7 FBXW4P1 FRMD1 FRS3 GAREM1 GMEB1 GMIP GNL3LP1 GPR157 HHLA1 HIVEP3 HLA-DMB HOXA4 HOXA7 HSD17B14 IFT54 INE1 KCNN1 KIAA0513 KYAT1 LMO7 LOC100286972 LOC729991
MFSD12 MILR1 MTERF4 MX1 MYH15 NABP1 NALF1 NR1I3 OR7A10 P2RY6 PFKFB2 PID1 PLEKHG6 PRF1 PTK7 PTTG3P REM1 RGS17 RNF2 RNF43 RPS17P5 RUSC2 S100A5 SAYSD1 SCRG1
SEMA4A SH2D2A SH3TC2 SLC35G2 SMA4 ST6GALNAC2 STAC SYNE3 TAB1 TAGLN TAGLN3 TCP10L3 TENM1 TNS2 TRAIP TXK USP20 WDR33 WDR62 WT1-AS XDH ZNF667 ZNF747 ZNF76 ZSCAN2
